# A-CA-04-2009(H1N1)_12Hour_23935999_GSE47961

Organism: Homo sapiens
Source: Harmonizome dataset GEO Signatures of Differentially Expressed Genes for Viral Infections
Set type: virus perturbation
Association: gene-virus associations by differential expression of gene following viral infection
Measurement: gene expression by microarray

Increased expression (300):
IFIT5 ST3GAL6 IFIT2 IFIH1 NMI XRN1 IFI44 TRIM38 WASHC4 TLK2 LOC100507460 STAT1 RTP4 PNPT1 XAF1 IFITM4P USF1 APOBEC3G FAM135A RIGI JKAMP IFI35 PHF11 VEZF1 FMR1
ZCCHC2 SAMD9L RBM11 NLRC5 TRIM22 CTSO KDSR LOC727820 SP140L HESX1 PLSCR1 SMARCA5 HDX ACE2 CRYBG1 TLR3 USP18 EIF2AK2 RNF213 BCL2L14 MOB1A NFIL3 TENT5A GPR180 IFI16
FYTTD1 PGAP1 ZNF267 DDX60L IFIT3 CARINH APOL6 UBXN2A TMEM187 MX1 SLC6A6 NCOA7 LIFR-AS1 GPBP1 NBN ANKRD37 CUL5 NSRP1 KBTBD2 PPP4R3B IFITM3 ITPRIPL2 BTN3A2 RAB27B IFITM1
BLZF1 RASD1 DDX60 FKBP14 XPNPEP1 LGALS9C OVOL1 MLKL SOBP POFUT4 DTX3L C21orf91 MGARP NUB1 USP15 UBQLNL OAS3 PPFIBP1 CFLAR C4orf33 RNF144B TRANK1 SETX TNFRSF11A ZC3HAV1
SPSB1 DERL1 ID2 SLFN12 RNF19B AUH PCGF5 TRIB2 MUCL1 RASGEF1B NIPSNAP3A RESF1 CFH UBA6 IL1RN VSNL1 TMED10P1 TAGAP BST2 PRICKLE4 EPSTI1 PLEKHG7 LLPH TRIM14 RNF217
CYLD PARP12 USP42 MICALL1 C3orf38 GUSBP3 ISG15 DRAP1 ASH1L-AS1 AZI2 HERC6 OSMR IFI27L1 OAS1 CARD16 SCLT1 CCNL1 PHLPP2 NDUFA9 PARP11 IRF6 ZC3H12C PPP2R2A ZNFX1 BORCS7
ERRFI1 SP110 ISG20 ADARB2 KHDRBS1 MOB3C PRR15 LAP3 RAB43 NUP160 UBE2L6 LOC100129935 SMG1 IFITM2 LIFR GCH1 SAMD9 IFIT1 DCLRE1C FAR1 APOBEC3F HSH2D ORC4 TTC39B LMO2
SYNE2 PMAIP1 TTC38 C19orf12 MCL1 ST8SIA4 TRIM5 USP41P GATA6 IRF7 PDZD2 TENT4B NFKBIZ CHAF1B PPP2R5A H4C1 CEBPD CDKL5 CD82 MID2 PARP8 CHD8 STARD5 VMP1 WDFY3-AS2
IRF2 SLC15A3 MICB SACK1B MYD88 CD164 SNX6 GBP1 IGFBP4 BTN3A1 PHACTR4 PARP9 KCNJ2 ETV7 APOBEC3A IFNB1 GGPS1 TOR1B MGAT3 SLC23A1 ZBTB43 VSIG10L LAMP3 NCDN LPIN2
SPPL2A NUDCD1 TMEM123 TMEM140 IRF1 MRPL44 NUDT14 ZRSR2 SOX2-OT OAS2 FOXN2 RELL1 RASGRP3 MUC15 EGLN3 ZFP36L2 SRFBP1 NOD2 OTUD4 EIF4E3 RIPOR2 RDH14 SLFN11 GBP3 MED10
APCDD1 PITPNB CDKN2D NECTIN3 SUZ12 TENT2 LNPEP MOV10 USP28 TENT4A TNFSF10 ARAP2 GSTA5 IRF9 VLDLR RBBP6 CASP7 TRIM56 STAT3 CILK1 KIAA1217 HIRA HSCB PHLDB3 FLJ32255
SCML1 APOL3 BARD1 MT1H CCDC117 RFX5 GPC4 TRIM34 OASL ALDOAP2 GTPBP1 PCF11 FAM8A1 CSRNP1 IFI44L N4BP1 ELK4 URB1-DT SYCP2 C11orf71 SP140 ARL6IP6 NXT2 FRK DEGS1

Decreased expression (300):
LEMD2, PLXDC2, HPS1, TPST2, KCTD10, CDK5RAP2, CGRRF1, GPR137B, GALNT7, NEBL, PRPF4, KCMF1, HSP90B1, GOLGA2, KLHL24, PEPD, GPX8, KLHL12, EIF3M, GLB1, NMNAT1, HSPD1, WASHC5, FMO4, DESI1,
LRRC14, TXNDC5, TRIP6, SNAP23, PSKH1, SIRT4, CMPK1, EDEM3, ZFP91, HSF2, CTR9, LMAN1, PDP1, CRCP, RFFL, RAB40B, TCP1, ZNF71, H2AZ1, INSIG2, MTIF2, HERC2P2, PTK2, NDUFS7, TMEM117,
COMMD9, WSB2, DUSP23, STAU2, AGTPBP1, SMARCA1, ZNF266, PIP4K2A, NPDC1, EMC4, ZCCHC17, CENPQ, ENTPD3, MFF, PPP2R5D, LARP6, RTL8A, GALNT11, RBM5, NRDE2, PAFAH2, SELENOH, NEMF, AIMP2, TCEAL9,
DNAJC10, ABCA5, NAA35, SEPTIN7, RELCH, NET1, SMAD5, SPDEF, EPCAM, PTRH1, SNORA70, ETV6, FKBP1A, IGF2R, RAB5IF, OGA, IP6K2, CYP4Z1, KCNE3, ZFC3H1, PPP2R3A, ATOSA, FZD3, GOLPH3L, PPIB,
ZSCAN16, OXSM, SPIN2B, STRBP, TIMM23, ZFAND6, LIN37, LOC730102, FAM120B, FTL, DDHD2, LRBA, RAB11A, UQCRFS1, PNPLA4, ANKRA2, RAD54B, DCBLD2, AGPS, CCNG2, GNE, BMF, PABPC1, REEP6, RBM4B,
ANXA9, UGGT2, PARVA, CHPF, TC2N, PSD3, MZT2B, BICD2, COG6, SRPK2, SEC22C, ASB13, EHBP1, RPN2, VPS72, USP31, RWDD2A, SND1, PAPOLA, CDC42BPA, MRPS34, COMMD8, RHOQ, TYW2, RAB10,
DDX17, PYGB, INTS15, ZNF554, SRPRA, NOA1, APMAP, MINDY3, ZNF839, RNF103, HACD2, METTL3, TFCP2L1, IGBP1, ELP1, NUP85, GOLGA8A, IGIP, SLC68A1, VOPP1, WDR12, ABHD5, SNAPC5, ACAD8, SERINC3,
TBL1XR1, CIAO2A, KRT10, SH3BGRL2, RNF14, PDCD6, KIAA0753, TMTC3, C1orf198, VDAC2, VPS13A, CYRIA, MCU, SAMM50, NUDT4, NFYA, PREP, HDLBP, C2orf15, MTRNR2L6, HERC2P7, GOLGA1, EFNA1, LMAN2L, CASK,
KLHL7, FMO5, ALG9, WSB1, ZMPSTE24, ZNF622, PPP1R14B, RPN1, EYA4, HSPA4, CWC27, C11ORF48, CFL2, H3C1, CBX1, ATP6V0B, PNP, CKAP5, MTA3, NDUFAF8, ALKBH8, THADA, TPD52L1, UGT2B7, MBNL2,
BCS1L, CBX7, SNHG14, EIF3A, MUC5B, STRAP, ANTXR1, FOXA1, MIB1, SMARCAD1, CDC7, TXNRD1, TK2, REEP3, UBA52, MTRF1, BID, VPS51, TANC1, PRKCH, SLC25A24, LNPK, PAN2, RALGAPA2, VSTM2L,
ARMCX5, PALS1, SRPK1, MKRN2, REXO2, SNAPC3, CMTM6, PSMD10, MYO9A, RNF145, MAP3K7, PPWD1, PPP1CB, NCBP1, DPAGT1, ARHGAP32, RAP1GDS1, NINL, KPNA6, HIC1, MTREX, HSP90AB1, TIMM8B, ZRANB2, DONSON,
SLC25A20, HDGFL3, ZHX3, RPE, SLC7A6, METTL2B, GMCL1, DNTTIP2, CANX, KIAA0586, SLPI, RWDD2B, MBOAT2, SECISBP2L, PON2, EGFL6, GSTCD, RUSC2, PHKB, NFE2, RASAL2, TBC1D9B, HIF1A, LOC389906, ZBED4

Study: GSE47961
Link: http://www.ncbi.nlm.nih.gov/geo/query/acc.cgi?acc=GSE47961
